Organism: Homo sapiens
Source: Harmonizome dataset CMAP Signatures of Differentially Expressed Genes for Small Molecules
Set type: small molecule perturbation
Association: gene-small molecule associations by differential expression of gene following small molecule perturbation
Measurement: gene expression by microarray

Increased expression (100):
PTGS1, IFT81, CPT1A, AP3B1, BATF, SLC15A3, TMPRSS15, ATP6V1C1, A4GALT, CTAGE9, GOSR2, SMUG1, IL11RA, OPA3, SULT1E1, DNAJA4, PTPRA, RABEP1, MAOA, BBOF1, PCDHGB5, HEMK2, SLC17A7, CYRIA, H2BC10,
PAFAH2, TAF9B, EHMT2, RIMS1, TTLL1, SPR, CEACAM4, RAB3A, ZBTB22, IRS4, HMGN5, FCGR3B, MAP3K2, PTCRA, ATPAF2, UNC45A, SH2D4A, PIPOX, DTX4, LIG3, ZNF93, BNC2, NFYA, CD1D, GNAQ,
ARL4C, TCAF1, ZER1, MEAK7, ORC4, CHN2, ABCB4, PIP5K1A, CMAHP, SLC11A2, ATP13A3, HLA-J, CYP27B1, ADORA3, SETD2, MYL4, ABI2, BBS9, SNTB1, KCNG1, GK3, NLRP1, PRR4, PEX3, TRD,
HMOX2, EEF1D, CDC25C, GPR63, SELPLG, TRAPPC14, WDR59, MRPS18C, GLP1R, PLK4, HTATIP2, TEX261, FST, RNF126P1, SPN, MINK1, AKAP9, SOS2, VEGFA, GRSF1, KLF6, SMAD3, PATZ1, ADAM17, RNGTT

Decreased expression (100):
- NT5M (5',3'-nucleotidase, mitochondrial)
- ACVR2B (activin A receptor type 2B)
- UNKL (unk like zinc finger)
- LOC202181
- MED22 (mediator complex subunit 22)
- CLASRP (CLK4 associating serine/arginine rich protein)
- IFT46 (intraflagellar transport 46)
- ELF2 (E74 like ETS transcription factor 2)
- ACTR8 (actin related protein 8)
- RAB33B (RAB33B, member RAS oncogene family)
- YIPF1 (Yip1 domain family member 1)
- GLTP (glycolipid transfer protein)
- ANAPC2 (anaphase promoting complex subunit 2)
- SLC29A3 (solute carrier family 29 member 3)
- GAMT (guanidinoacetate N-methyltransferase)
- SELENOW (selenoprotein W)
- P2RX5 (purinergic receptor P2X 5)
- ZNF232 (zinc finger protein 232)
- TUFT1 (tuftelin 1)
- ZNF37BP (zinc finger protein 37B, pseudogene)
- SLC2A6 (solute carrier family 2 member 6)
- MICA (MHC class I polypeptide-related sequence A)
- TRMU (tRNA mitochondrial 2-thiouridylase)
- FANCC (FA complementation group C)
- FAM222B (family with sequence similarity 222 member B)
- DENND2D (DENN domain containing 2D)
- PIK3C2B (phosphatidylinositol-4-phosphate 3-kinase catalytic subunit type 2 beta)
- RRAGA (Ras related GTP binding A)
- MKNK2 (MAPK interacting serine/threonine kinase 2)
- FOSB (FosB proto-oncogene, AP-1 transcription factor subunit)
- SREK1IP1 (SREK1 interacting protein 1)
- BBS7 (Bardet-Biedl syndrome 7)
- TGFBRAP1 (transforming growth factor beta receptor associated protein 1)
- FMNL1 (formin like 1)
- ASAP1-IT1 (ASAP1 intronic transcript 1)
- HSPA4L (heat shock protein family A (Hsp70) member 4 like)
- NEIL3 (nei like DNA glycosylase 3)
- SLC35E3 (solute carrier family 35 member E3)
- ZNF665 (zinc finger protein 665)
- SEC31B (SEC31 homolog B, COPII component)
- SUV39H1 (SUV39H1 histone lysine methyltransferase)
- ZNF592 (zinc finger protein 592)
- BACE1 (beta-secretase 1)
- RNF122 (ring finger protein 122)
- KCTD15 (potassium channel tetramerization domain containing 15)
- TOLLIP (toll interacting protein)
- ZNF669 (zinc finger protein 669)
- DBF4B (DBF4B-CDC7 kinase regulatory subunit)
- MRPS34 (mitochondrial ribosomal protein S34)
- ZDHHC24 (zDHHC palmitoyltransferase 24)
- DUSP8 (dual specificity phosphatase 8)
- PIEZO1 (piezo type mechanosensitive ion channel component 1 (Er blood group))
- MICALL2 (MICAL like 2)
- TRPV2 (transient receptor potential cation channel subfamily V member 2)
- MAN2C1 (mannosidase alpha class 2C member 1)
- NTHL1 (nth like DNA glycosylase 1)
- GTPBP6 (GTP binding protein 6)
- CAMTA2 (calmodulin binding transcription activator 2)
- SLC44A1 (solute carrier family 44 member 1)
- CTDP1 (CTD phosphatase 1)
- MFSD11 (major facilitator superfamily domain containing 11)
- CCNT1 (cyclin T1)
- USP11 (ubiquitin specific peptidase 11)
- ZNF329 (zinc finger protein 329)
- IRF9 (interferon regulatory factor 9)
- MTERF4 (mitochondrial transcription termination factor 4)
- ERN2 (endoplasmic reticulum to nucleus signaling 2)
- BRPF1 (bromodomain and PHD finger containing 1)
- RETN (resistin)
- RFNG (RFNG O-fucosylpeptide 3-beta-N-acetylglucosaminyltransferase)
- CEP70 (centrosomal protein 70)
- KCTD7 (potassium channel tetramerization domain containing 7)
- ZNF432 (zinc finger protein 432)
- SOBP (sine oculis binding protein homolog)
- STUB1 (STIP1 homology and U-box containing protein 1)
- DIXDC1 (DIX domain containing 1)
- E4F1 (E4F transcription factor 1)
- DFFB (DNA fragmentation factor subunit beta)
- ZNF580 (zinc finger protein 580)
- PNPLA6 (patatin like domain 6, lysophospholipase)
- TTBK2 (tau tubulin kinase 2)
- ZCCHC24 (zinc finger CCHC-type containing 24)
- CD48 (CD48 molecule)
- NAT9 (N-acetyltransferase 9)
- NBEAL2 (neurobeachin like 2)
- ABHD18 (abhydrolase domain containing 18)
- RPS6KA4 (ribosomal protein S6 kinase A4)
- DPY19L2P2 (DPY19L2 pseudogene 2)
- SAMD9 (sterile alpha motif domain containing 9)
- SMARCAL1 (SNF2 related chromatin remodeling annealing helicase 1)
- DRAM1 (DNA damage regulated autophagy modulator 1)
- NUDT1 (nudix hydrolase 1)
- KCTD5 (potassium channel tetramerization domain containing 5)
- XRCC3 (X-ray repair cross complementing 3)
- PPFIA4 (PPFI scaffold protein A4)
- TPRA1 (transmembrane protein adipocyte associated 1)
- GFI1 (growth factor independent 1 transcriptional repressor)
- PTH2R (parathyroid hormone 2 receptor)
- ETAA1 (ETAA1 activator of ATR kinase)
- DSE (dermatan sulfate epimerase)

Gene set: oxantel-1277
